# BRD-A68065211_2-[(chloroacetyl)(3-chlorophenyl)amino]-N-cyclohexyl-2-pyridin-3-ylacetamide_PC3_6.0_h_10.0_um

Organism: Homo sapiens
Source: Harmonizome dataset LINCS L1000 CMAP Signatures of Differentially Expressed Genes for Small Molecules
Set type: small molecule perturbation
Association: gene-small molecule associations by differential expression of gene following small molecule perturbation
Measurement: gene expression by L1000 assay

Increased expression (54):
- 1060P11.3
- ABCG2 (ATP binding cassette subfamily G member 2 (JR blood group))
- ADIRF (adipogenesis regulatory factor)
- AKR1C2 (aldo-keto reductase family 1 member C2)
- AKR1C3 (aldo-keto reductase family 1 member C3)
- BAG3 (BAG cochaperone 3)
- CADM1 (cell adhesion molecule 1)
- CDKN1A (cyclin dependent kinase inhibitor 1A)
- CES1 (carboxylesterase 1)
- CRYAB (crystallin alpha B)
- CXCL2 (C-X-C motif chemokine ligand 2)
- CXCL8 (C-X-C motif chemokine ligand 8)
- DDIT4 (DNA damage inducible transcript 4)
- DNAJB1 (DnaJ heat shock protein family (Hsp40) member B1)
- DNAJB4 (DnaJ heat shock protein family (Hsp40) member B4)
- DNAJB9 (DnaJ heat shock protein family (Hsp40) member B9)
- DSG3 (desmoglein 3)
- E2F2 (E2F transcription factor 2)
- FGFBP1 (fibroblast growth factor binding protein 1)
- GCLM (glutamate-cysteine ligase modifier subunit)
- GLUL (glutamate-ammonia ligase)
- HMOX1 (heme oxygenase 1)
- HSPA6 (heat shock protein family A (Hsp70) member 6)
- HSPB8 (heat shock protein family B (small) member 8)
- HSPH1 (heat shock protein family H (Hsp110) member 1)
- IGHM (immunoglobulin heavy constant mu)
- IGKC (immunoglobulin kappa constant)
- IGKV1-5 (immunoglobulin kappa variable 1-5)
- IGKV4-1 (immunoglobulin kappa variable 4-1)
- IL1R1 (interleukin 1 receptor type 1)
- IL6 (interleukin 6)
- JCHAIN (joining chain of multimeric IgA and IgM)
- JUN (Jun proto-oncogene, AP-1 transcription factor subunit)
- KRT5 (keratin 5)
- KRT6A (keratin 6A)
- MAOB (monoamine oxidase B)
- MAST4 (microtubule associated serine/threonine kinase family member 4)
- MT1M (metallothionein 1M)
- NTRK2 (neurotrophic receptor tyrosine kinase 2)
- PELI1 (pellino E3 ubiquitin protein ligase 1)
- PIR (pirin)
- PLPP3 (phospholipid phosphatase 3)
- PMAIP1 (phorbol-12-myristate-13-acetate-induced protein 1)
- PPP1R15A (protein phosphatase 1 regulatory subunit 15A)
- RRAD (RRAD, Ras related glycolysis inhibitor and calcium channel regulator)
- RUBCNL (rubicon like autophagy enhancer)
- SFN (stratifin)
- SFTPA2 (surfactant protein A2)
- SFTPC (surfactant protein C)
- SLC7A11 (solute carrier family 7 member 11)
- SPRR3 (small proline rich protein 3)
- SQSTM1 (sequestosome 1)
- TPSAB1 (tryptase alpha/beta 1)
- ZFP36L2 (ZFP36 like 2 zinc finger CCCH-type)

Decreased expression (47):
ACTN1, ADIPOQ, ARHGAP29, AURKA, BTBD3, BUB1, CCL19, CCN1, CCNB2, CDC20, CENPA, CENPF, CTSH, CXCL9, DLGAP5, DUSP4, DUSP6, EGR2, ELK3, ENPP2, F2R, FHL1, G0S2, GNG11, HOXA10,
KIF20A, LAMB1, LGALS1, LMO2, LPGAT1, MLEC, MMD, NEK2, NPY, NT5DC2, PLIN1, PTGER3, PTTG1, RBP4, SPARC, STK39, TCTA, TFF1, TOP2A, TYMS, USP22, VCAN
